Organism: Homo sapiens
Source: Enrichr library LINCS L1000 Chem Pert
Set type: genes differentially expressed after treatment with a drug or compound
Resource: https://clue.io/

Up-regulated or higher (95):
ACLY SNCA SIKE1 CPED1 AKTIP PCDH7 CHEK1 SLC3A2 STXBP2 CPA4 PTK2B ALDH18A1 CBLL1 HLA-B TPM1 BTBD2 ARHGAP35 NRG1 CROCC RPL18 ITGB5 DYRK1B DCAF10 ADD3 BABAM2
DTL COL2A1 KRT16 THAP11 FRS3 ADCY2 C5 ETF1 VCAN PLXNA1 CNTN1 COL8A2 APOOL CABP5 GRID2 EPN2 PMAIP1 CPNE6 ENSA SLC22A1 ERLIN1 SPN DYNC2LI1 STX1A ANP32A
SSTR3 POLE2 ALDOB ADH5 ASRGL1 RBM15B ATP11B MAIP1 EIF3M CACNG4 AKAP13 PLXDC1 PRDM2 PLXNB2 PATJ DNAH9 DRD2 SMC1A CEP97 CACFD1 C6orf62 CORIN BHMT CYP2J2 RRP8
CCL25 CDHR1 TRIM13 FBXL5 MNAT1 BBLN ARID5A ZNHIT2 SLC27A3 GDI2 AP3D1 ESR1 RPA2 CTF1 SYNGR3 CYP2W1 ADAM10 SCAF4 CD40 VIPAS39

Down-regulated or lower (41):
- CTAG2 (cancer/testis antigen 2)
- ACTB (actin beta)
- KIFBP (kinesin family binding protein)
- PLS1 (plastin 1)
- WWC2 (WW and C2 domain containing 2)
- AHCYL2 (adenosylhomocysteinase like 2)
- ABCC6 (ATP binding cassette subfamily C member 6)
- ABHD11 (abhydrolase domain containing 11)
- CRYBB1 (crystallin beta B1)
- FKBP1A (FKBP prolyl isomerase 1A)
- CRK (CRK proto-oncogene, adaptor protein)
- HFE (homeostatic iron regulator)
- HTR3A (5-hydroxytryptamine receptor 3A)
- FAM184A (family with sequence similarity 184 member A)
- CYSLTR1 (cysteinyl leukotriene receptor 1)
- ATXN2L (ataxin 2 like)
- ALDOA (aldolase, fructose-bisphosphate A)
- ALDH6A1 (aldehyde dehydrogenase 6 family member A1)
- ATP9A (ATPase phospholipid transporting 9A)
- APOF (apolipoprotein F)
- RPL39L (ribosomal protein L39 like)
- CDKL3 (cyclin dependent kinase like 3)
- CACNA1G (calcium voltage-gated channel subunit alpha1 G)
- ACKR4 (atypical chemokine receptor 4)
- APOBEC3G (apolipoprotein B mRNA editing enzyme catalytic subunit 3G)
- STAMBP (STAM binding protein)
- ADAM28 (ADAM metallopeptidase domain 28)
- SGCB (sarcoglycan beta)
- ALDH9A1 (aldehyde dehydrogenase 9 family member A1)
- NPRL3 (NPR3 like, GATOR1 complex subunit)
- CTNNA1 (catenin alpha 1)
- CNOT4 (CCR4-NOT transcription complex subunit 4)
- EXT2 (exostosin glycosyltransferase 2)
- ALPL (alkaline phosphatase, biomineralization associated)
- NAXD (NAD(P)HX dehydratase)
- CLEC1B (C-type lectin domain family 1 member B)
- FASTKD5 (FASTK mitochondrial RNA regulator 5)
- ATP2B1 (ATPase plasma membrane Ca2+ transporting 1)
- ELF4 (E74 like ETS transcription factor 4)
- EFNA4 (ephrin A4)
- AKR1C1 (aldo-keto reductase family 1 member C1)

Set: CPC012 NEU 24H-t7765-10.0
